# GSE80819 0 V 1 PANOBINOSTAT HUMAN

Organism: Homo sapiens
Source: Enrichr library RummaGEO DrugPerturbations 2025
Set type: genes differentially expressed after treatment with a drug or compound
Resource: https://rummageo.com/

Up-regulated or higher (639):
NID1, RUNDC1, MATCAP1, LMBRD1, ASCL5, MYH10, FBXO41, BMAL1, RP9, KLHDC8A, MGST3, AFDN, NLK, STX3, UNC119, TNKS2, NXPH3, TTC9, MAGEL2, SAP30L, JPH1, BCOR, SLC2A12, SNAP25, TMEM59L,
PLIN4, PITX3, GCA, ST3GAL6, KDR, TEAD3, ANKZF1, SNTA1, C3orf80, AKAP5, GPT2, CGRRF1, TWIST1, PLPPR5, UAP1L1, NR4A3, PPFIA3, JARID2, NALF2, PWWP3A, ERG28, PIP4P1, RASSF4, NPAT, B3GNT2,
SCAMP5, DNAAF3, TMEM131L, BCORL1, GPRASP1, ATP6V0A1, THSD1, GTF3C4, BAHD1, TRIM35, BACE1, KIF5A, LDB2, BEND7, AQP10, ACTA2, KIDINS220, AUTS2, INSYN1, ICAM5, NPTN, GPRASP2, CAMK2N2, SIAH3, C1orf35,
RAB3IL1, PRKAB2, FBXO31, EPOR, ATP6V1C1, LGALSL, TBC1D8, CFAP184, CDKL2, ZNF620, RAD9A, SLC44A3, TRIM36, SNX30, ZFHX4, KIRREL1, GFOD2, GAL3ST4, SC5D, GPR37, CDON, ZNF774, APOA5, ISL2, QRICH2,
COMTD1, TRIM26, TRIM11, TIMM10B, TIPARP, FZD5, TDRD6, ORMDL3, ZNF174, SCML1, FAM174A, TSGA10, ZBTB47, MTURN, B4GALNT4, PLCD1, GUCY1B1, CUTA, PTPN7, FAM117A, OTUD1, GP1BB, FAM131A, MXI1, MMP15,
CARD19, RHPN2, KCND1, SHROOM3, WDR91, BRICD5, MGST2, PDP2, HES7, FAM234B, SLAIN1, BBS12, USP20, DNAJC6, KCTD6, GCC1, SNN, PARD6G, MARCHF9, NPC1, INSIG2, RARG, MAP4K2, AXIN2, RNF114,
SLC26A6, CBX4, DHCR24, SPATA13, TMCC2, SERPINE2, DDIT4L, FAM199X, SRRM4, STIMATE, SLC27A3, HOXA1, BEX2, ZIK1, KATNB1, ENPP4, VASH2, LDLRAD4, RAB6B, SIRAL1, GGA2, RAB26, PCDHB16, NFATC2, TMEM25,
ALOX15B, ADAM8, RNF122, SLC38A9, ANKRD34A, SLC38A12, CYSTM1, SLC17A7, TENT5C, H4C15, TENT5B, TUFT1, FMNL2, KIAA0040, TNFRSF11A, MMP11, MNT, PEAR1, TBC1D2B, TRIM2, FAM171B, WNT11, ACSF2, MIDEAS, SLC25A44,
LPCAT1, MYCL, DACT1, MAP2K3, CORO1A, CXXC1, SAMD11, RAB33A, ANKRD35, SLC25A30, MEGF9, CHKA, RALGPS1, ELOVL4, ANKRD42, JCAD, FIGNL2, SYNJ1, KLHL7, HTRA1, XKR6, ERVK3-1, ZNF250, MAGEH1, CSGALNACT1,
BCL2L11, HTD2, MAMSTR, LRRC8B, RAP2A, SGTB, TRIM6-TRIM34, GLRX, ENTREP1, CRACD, HID1, LGR4, AGPAT4, SLC44A2, BAK1, PPM1J, CAMKK1, CACUL1, APAF1, GM2A, WHRN, FHIP1B, GRK5, SYNM, CCDC110,
CDK20, TIGD3, EFCAB14, KBTBD3, C20orf96, CD276, RCAN2, ZNF704, STARD4, KMT5C, SERTAD4, PLEKHH3, ARL4C, CFAP65, IL17RD, TBC1D10A, RSPH4A, PI4K2A, DUSP10, STK4, HS6ST1, CREG2, LDLR, GAS1, SLC29A2,
SIVA1, TMEM151A, ATP2B1, DHX16, TBPL1, NAP1L3, CELSR3, WFS1, ING3, TM7SF3, OSBPL7, RUBCN, CLASP1, ST8SIA4, ENGASE, SNX2, ITGA4, RNF24, SRSF12, CEP95, RMDN3, ZP4, EID2B, HYCC1, RAB3D,
CERS4, IFFO1, CTDSPL, PTPRM, CARD14, EDNRB, GLIS2, CYB5R4, POU4F1, FAM8A1, ARHGEF3, ELOVL6, ZDHHC3, GRHL1, RRAGD, TEX2, LRRC42, RGS20, GPR4, MIEF2, HSPA1B, VPS53, TMC6, HSD11B1L, ATP2B4,
LPL, MPHOSPH8, GLI1, MED26, PELO, PGF, LRCH2, SIN3A, LRCH1, SPATA2L, PEDS1, EPHB1, ZNF622, TMEM154, ARHGAP12, KDM5B, ELFN1, GRIN3B, ARMCX5-GPRASP2, SPDYE15, ARID4A, LIFR, TMEM170B, MYO1A, ARHGAP39,
SLC9A7, INAFM2, SMARCD3, TBCEL, NMNAT3, ZNF516, CFAP119, NEFL, SORT1, CASTOR1, SMIM10L2B, ST3GAL5, NOG, DGAT2, DLX2, RARA, GBA2, TP53I11, RIOK3, ADGRB2, TMOD2, ABHD4, RMC1, NALF1, APLN,
FRMD8, SCARB2, SUN1, PLEKHA8, IQUB, ZNF394, SEMA4F, TSC22D4, PTCH1, STC1, PCSK6, USP38, CLN8, PGAP3, ZNF17, TPPP, B4GALNT1, ISG20L2, SLC27A1, LINS1, MMD, MFAP3L, LRCH4, GVQW3, DYNC1I1,
BCL11B, CYB5R1, KIAA0930, CAVIN4, KLF8, MTNAP1, LRRC1, BAALC, RNF141, CDK8, IFT54, SEPTIN5, MAGEF1, CAMSAP3, PLEKHB2, DOP1A, TMEM60, SERAC1, TMEM121, ZNF610, ZNF439, VEGFB, NEDD4L, TMEM120B, ASB6,
GGT7, TIMP2, SLC25A42, PRRT3, TLE1, PIM2, RAB29, PFKFB2, OCLN, SHOC2, TDRP, YJEFN3, TM7SF2, C1orf198, PFKFB4, KCNJ15, BCL9L, PGRMC2, CFAP298, SAMD5, EEIG1, IQSEC1, EAF1, TIPE3, ORAI3,
LDAF1, N4BP2L1, INPP5K, ZNF75D, MANBA, ZNF70, RUNDC3A, MPV17L2, MVD, SNAI3, CMTM7, NFRKB, PODXL2, TMEM86A, UCHL1, SRPK3, CHCHD7, SDE2, RNF182, SIRPA, C1orf216, SYTL2, BCL9, OTX1, CREG1,
CCNE1, MAPRE3, STIM1, LMBR1, GIT2, TMEM117, SLC2A4, NFIL3, PLEKHM1, NR6A1, ZCCHC14, PODXL, ATXN1L, PCYOX1, GSKIP, CPTP, TEX9, SLC45A1, TMPRSS4, C1orf52, CHST7, ORC4, RHOD, HCN3, GPNMB,
MAST3, EFR3B, ASPHD2, TUSC2, CERS1, MRAS, SNPH, SLC7A10, ASAH1, ATP6V0B, PGPEP1, DEDD2, PCYT2, IRF3, OSBPL6, HSF2, SMIM29, PJA1, PIK3R2, RELL2, OGDHL, HOXD1, NRP2, HSBP1L1, CCDC184,
PCYOX1L, TRAM2, RASSF7, FBXO33, IPO13, NOM1, TMEM74B, RAB40B, IDH1, CYP46A1, LRRC3, LHFPL6, FGFR4, CD24, LAYN, TSEN54, BAIAP2L2, MAX, ZNF662, IGSF3, PHETA1, GIPR, INKA2, KRABD3, M6PR,
PLPPR4, KLHL25, ZNF324B, PLEKHO2, ACVR2A, PRICKLE3, MAPK8IP1, CELF2, RDH13, SPMIP8, ARMC3, SCGB1D1, DYRK3, CHRM4, GIPC1, CLSTN1, LPIN1, CBFA2T2, PIK3R1, TSPAN9, ERICH1, FBXO16, ITM2C, RAB3A, SESN3,
ACSL1, HSFX1, PIP5KL1, SHOX2, CTDP1, NOXA1, TRIM62, PXK, MAP9, ZBTB46, DHX32, SOCS2, GJB2, HES4, FHDC1, RPP25, PROB1, SLC2A10, SLC1A4, RANBP6, SLC45A4, MXD1, PRRT1, AFF1, CORO2A,
NUPR1, DPEP2, SLC66A2, DENND2C, LIMCH1, NKX6-1, ZBTB7B, ARID3B, USP35, ZNF57, TRIM46, GPR155, MERTK, MTCL3, KREMEN1, AFTPH, DTX4, PDK2, CYP11A1, PRR5, ULBP1, RAB11FIP1, WNT9A, GDAP1, APOE,
LSG1, STX7, WDR26, CCL17, PACC1, FZD1, C2CD2L, TSHZ1, TRAF4, PLEKHF1, BAZ2A, PNMA2, CYGB, KAZN

Down-regulated or lower (578):
AASDH, ABCC1, ABI3BP, ABL2, ACO1, ACTR3, ACTR8, ADAMTSL1, ADI1, ADNP, AGK, AGO4, AIMP1, AKAP10, ALCAM, ALG13, ANAPC7, ANGEL2, ANKRD18A, ANKRD18B, ANKRD26, ANKRD50, AP5S1, APP, APPBP2,
ARID1A, ARL14EP, ARMC5, ARMCX1, ARSJ, ASB1, ASPSCR1, ASTE1, ASXL1, ATF7, ATG7, ATL3, ATP2A2, ATXN3, ATXN7, ATXN7L2, AVEN, B3GALNT1, B9D1, BACC1, BAHCC1, BANP, BAZ1A, BBS2, BCAP29,
BCL10, BID, BLTP3B, BNIP1, BPTF, BRD1, BRD2, BRD8, BRD9, BRPF3, BTBD7, C11orf91, C2orf42, CACNG6, CAMSAP2, CAPZA1, CARD6, CBFB, CCAR1, CCDC117, CCDC174, CCDC71L, CCNG1, CCNG2, CCNT2,
CD163L1, CDC42, CDC73, CDK10, CDK17, CDV3, CELF1, CEP170, CHTF8, CHTOP, CISD1, CLDN11, CLIC4, CLMB, CNOT2, CNOT3, CNOT6, COA7, COIL, COL4A5, COQ10B, CPSF7, CREB1, CREBBP, CRLF3,
CSNK1D, CSRNP2, CTBP1, CTCF, CTNNAL1, CTPS1, CWC25, CYP20A1, CYP26B1, DAND5, DCAF1, DCP1B, DCP2, DCTN4, DDAH1, DDHD2, DDX27, DDX39B, DDX3X, DDX59, DDX6, DET1, DHX35, DKK1, DLST,
DMTF1, DNAJC14, DNAJC18, DNAJC7, DPEP3, DPP8, DSCAM, DUS3L, DUSP12, DUSP16, DYNC1LI1, ECH1, ECSCR, EED, EFEMP1, EHMT1, EIF4A1, EIF4G1, EIF4G2, EIF5, EIF5AL1, ELP6, EP300, EPC1, EPC2,
ERBIN, ERCC6, ERCC6L2, ERG, EVI2B, EWSR1, EXOSC10, FAAP24, FAM193A, FAM217B, FANCL, FASTKD4, FBXL3, FBXO7, FDXACB1, FERMT3, FHIP2A, FIZ1, FKBP3, FLII, FNTA, FOXK1, FUS, FUT8, GABPB1,
GATB, GDNF, GGPS1, GGT5, GMEB1, GMEB2, GNA13, GNB1, GNB4, GNG3, GOSR1, GPR176, GTF2A1, GTF3C3, GTF3C6, GTPBP8, GUF1, GULP1, GXYLT1, GYG1, H3-3B, HAPSTR1, HCFC1, HCLS1, HDGF,
HDGFL3, HEATR6, HECTD1, HEMK2, HHIP, HIBADH, HIPK3, HMOX1, HNRNPH1, IAH1, IBA57, IFITM2, IGF2BP3, IKZF4, ING5, INO80, INO80D, INSRR, INTS6, IREB2, ITCH, ITFG2, ITPR2, ITPRIPL2, ITSN1,
JRK, KANSL1, KAT5, KAT6B, KATNBL1, KBTBD2, KBTBD4, KBTBD6, KBTBD7, KDM2A, KDM3B, KDM8, KEAP1, KHNYN, KLF7, KLHL12, KMT2B, KMT5B, KPNA5, L3MBTL3, LAMB3, LANCL2, LARP7, LATS2, LCOR,
LPIN2, LRBA, LRIF1, LRRC41, LRRK1, LUC7L, LYPLA1, LYRM1, MAN2C1, MAP2K7, MAP3K2, MAPK1IP1L, MARCHF7, MAT2A, MAT2B, MATN3, MBNL1, MCM9, MCRS1, MDM2, MDM4, MED12, MED13, MED17, MED18,
MEPCE, METTL16, METTL3, MGARP, MID2, MIS12, MMADHC, MORC3, MRPL30, MRPL41, MSL1, MSS51, MTX3, MUS81, NAA50, NACC2, NALCN, NAV3, NBR1, NCBP3, NCF4, NCOA5, NCOR1, NDUFS1, NDUFS2,
NEXN, NF2, NLGN1, NLRP1, NME6, NOD1, NRDE2, NRG1, NSD1, NSF, NSUN3, NSUN4, NUDT12, NUDT15, OMA1, OPA3, OR52I1, OTUD4, OVCH1, OXCT2, PAF1, PAFAH1B1, PAIP2, PATZ1, PBDC1,
PBRM1, PCDH15, PCDHGA5, PCGF3, PCNP, PDCD6IP, PDHB, PDLIM1, PDLIM5, PEX2, PEX26, PGBD2, PGBD4, PGGT1B, PIK3CB, PKM, PLAC8, PLEKHG4, PLOD2, PNISR, PNRC2, POGK, POGZ, POLGARF, POLR2A,
POLR3D, POMK, PPAN-P2RY11, PPCS, PPP4R1, PPP4R2, PPP4R3A, PPRC1, PRDM10, PRDM11, PRDM15, PRDX3, PRKAA1, PRR12, PRRC2B, PSMA1, PSMA3, PSMA4, PSMC6, PSMD10, PSMD11, PSTK, PTBP1, PTBP3, PTPN12,
PTPN2, PUDP, PUM1, PYROXD1, RAPGEFL1, RAPH1, RARB, RBAK-RBAKDN, RBM12, RBM23, RBM25, RBM33, RBM39, RBM48, RBM7, RC3H1, RCC1L, RCOR1, RFLNA, RFX1, RGS5, RIOX1, RLIM, RNASEL, RNF144B,
RNF146, RPL7L1, RPP38, RREB1, RSRC2, RUNX1, SARS2, SAYSD1, SCAF8, SCYL3, SECISBP2, SEMA3D, SEPSECS, SETD5, SETD7, SETDB1, SHANK1, SHLD2, SIAH1, SINHCAF, SIRT1, SKA2, SLC16A1, SLC16A5, SLC25A15,
SLC35D1, SLC38A11, SLC5A6, SLC7A11, SLF2, SLTM, SMARCAD1, SMG9, SNAP23, SNRNP35, SNTB2, SNUPN, SNX6, SON, SOS2, SP2, SPACA6, SPATS2, SPOUT1, SRCAP, SREK1, SRRM2, SRSF2, SRSF4, SRSF6,
SRSF7, STAM2, STXBP3, STYK1, SYMPK, SYNGAP1, TADA2A, TAF1, TAF5L, TAF6L, TAF8, TAF9B, TAGLN2, TAL1, TANGO6, TAOK1, TATDN3, TDG, TELO2, TEP1, TET3, THAP1, THRAP3, TIGD6, TIMCC,
TJAP1, TLK1, TLN1, TMED7-TICAM2, TMEM18, TMEM87A, TNFRSF12A, TOE1, TRIM13, TRIM27, TRIM8, TRIP6, TRMO, TRMT10A, TRMT11, TRNAU1AP, TSTD2, TTC31, TYW3, UAP1, UBA1, UBE2Z, UBQLN2, UFL1, UGDH,
UNK, USF3, USP21, USP22, USP25, USP34, USP5, VEGFC, VPS52, VPS54, VRK2, WDFY3, WIPF2, XBP1, YARS2, YJU2, YTHDC1, YWHAZ, ZBED1, ZBED5, ZBED6, ZBTB1, ZBTB14, ZBTB3, ZBTB5,
ZC3H11A, ZC3H4, ZC3H7A, ZCCHC10, ZCCHC4, ZCCHC9, ZFAT, ZFP1, ZFP82, ZFX, ZKSCAN2, ZNF16, ZNF18, ZNF180, ZNF181, ZNF236, ZNF24, ZNF254, ZNF276, ZNF285, ZNF300, ZNF322, ZNF333, ZNF335, ZNF33A,
ZNF341, ZNF41, ZNF414, ZNF43, ZNF484, ZNF511, ZNF562, ZNF621, ZNF624, ZNF627, ZNF644, ZNF646, ZNF653, ZNF675, ZNF678, ZNF689, ZNF692, ZNF701, ZNF76, ZNF784, ZNF787, ZNF8, ZNF804A, ZNF888, ZSCAN20,
ZSCAN22, ZSWIM3, ZXDB

Study: GSE80819
